Organism: Homo sapiens
Source: Enrichr library Gene Perturbations from GEO
Set type: genes differentially expressed after knockdown, knockout, mutation or overexpression of the named gene
Resource: http://www.ncbi.nlm.nih.gov/geo/

Up-regulated or higher (250):
ABLIM3, ACO2, ACOT9, ACTG1P4, ACTG2, ADCK2, ADCY3, ADM2, ADORA2B, AKAP8L, AKR1C1, ALDOC, ANGPTL4, AP2A1, AP3D1, APBA3, APEH, ARF3, ARHGDIA, ARHGDIB, ARHGEF2, ARPC1B, ARPC5L, ASNS, ATF4,
ATL3, ATP5MJ, B4GALNT1, BCAR3, BGN, BTBD6, CABIN1, CARD10, CAVIN1, CAVIN3, CBS, CCNF, CDC34, CDC42EP5, CDCA4, CDCA5, CDK4, CDT1, CEP170B, CHMP1A, CHST1, CHST2, CKS1B, COPZ1, CRAT,
CSK, CSRNP1, CSRP1, CSTB, CTU1, DAGLB, DAPK3, DBNDD2, DDIT4, DDX39A, DEDD2, DGCR11, DNAJB1, DUSP5, DUSP5P1, EEF2, EFHD2, EHD1, EHD4, EIF3F, ELF3, ELF4, ERGIC1, FAM131A, FAM224A,
FAM53C, FANCG, FBN2, FBXL12, FLOT1, FMO2, FOXD1, GARS1, GATAD2A, GIT1, GNB2, GPAA1, GPI, GPT2, GRAMD1A, GRWD1, H4C3, H4C5, HAUS7, HES4, HNRNPCL2, ICAM3, ILK, INF2, INKA1,
IRF1, IRX6, ITPKA, JADE2, JDP2, KATNBL1P6, KIF22, KIFC1, KLF2, KLHDC8B, KLHL36, KMT2B, KRT34, LAMP1, LDAF1, LINC02875, LMNB2, LOC644936, LOC645166, LRPAP1, LRRC8A, MAD2L2, MAP1S, MARCHF3, MARCHF4,
MARS1, MCM5, MED9, MGAT1, MIR491, MIR877, MRPS2, MTA1, MTHFD1L, MTHFD2, MYADML, MYH9, MYL9, MYOZ2, NBL1, NDRG1, NELFB, NENF, NHSL3, NPVF, NUP93, NUTF2, NXT1, OAZ2, OR14C36,
PAQR4, PEDS1, PEDS1-UBE2V1, PHGDH, PIP4P1, PITHD1, PITX1, PLEKHG3, PLEKHM2, PLK1, PLK3, POLD2, POTEE, PPP1R15A, PPP1R18, PRXL2B, PTPN1, R3HCC1, RAB11FIP5, RAF1, RALY, REEP4, RFTN1, RHOG, RNF24,
RPL8, RPS19BP1, RPUSD1, RUSC2, RUVBL2, SARS1, SC5D, SDC4, SDHAF2, SF3B3, SHMT2, SIVA1, SLAMF9, SLC1A4, SLC1A5, SLC25A22, SLC35C1, SLC35E4, SLC39A1, SLC3A2, SLC66A1LP, SLC7A5, SMAP2, SMG5, SNHG10,
SNORD119, SNTA1, SNX22, SNX30, SQSTM1, SSNA1, SUPT4H1, SYDE1, TAF15, TAGLN, TBC1D2, THY1, TK1, TMBIM1, TMCO1, TMEM106C, TMEM160, TMEM171, TMEM222, TMEM51, TMEM54, TNFRSF12A, TPM3P9, TRIB3, TRIM16L,
TRIM28, TRIR, TRPV2, TSPAN17, TUBA1A, TUBA3C, TUBB2A, TUBB6, TWF2, TXNIP, UQCRC1, USB1, USH1G, VPS37C, XBP1, YARS1, ZC3H18, ZC3H3, ZDHHC14, ZDHHC18, ZFP36L1, ZNF777, ZNF787, ZNFX1, ZYX

Down-regulated or lower (350):
ABCA1, ACAD11, ACADM, ACTR6, ADAMTS1, ADAT1, ADGRL2, ADI1, AFF3, AFF4, ALG6, ALOX5AP, ANAPC10, ANAPC13, ANKRD1, ANKRD29, ARL1, ARL14EP, ARL5A, ARMCX1, ARMCX2, ARPP19, ARV1, ASNSD1, ATP5F1C,
ATP6V1A, BCHE, BRIX1, C18orf32, C1D, C1GALT1, C6orf120, CCNG1, CCT2, CCT8, CD164, CD24, CD55, CDC26, CDH11, CEMIP, CETN3, CFHR1, CHMP1B, CHMP5, CITED2, CLDND1, CLMP, CMAS, CMPK1,
COL1A2, COL3A1, COL5A1, COL7A1, COL8A1, COPB2, COPS4, COPS5, COQ10B, CPNE3, CPOX, CRIPT, CROT, CTSO, CXCL2, CXCL6, CXCL8, CXorf38, CYCSP52, CYP1B1, DCAF13, DCBLD1, DCN, DCTN4, DCTN6,
DDX1, DDX10, DENND10, DERA, DKK1, DNAAF2, DNER, DPM1, DTWD1, EEF1AKMT1, EEF1E1, EFR3A, EIF3E, ELOVL4, ENPP2, ERGIC2, ERLEC1, ERRFI1, ETFRF1, FAM174A, FAM216A, FBXO33, FEZ2, FKBP3, FOXQ1,
FZD1, FZD4, GJA1, GLRX, GMFB, GNG10, GOPC, GPAM, GPD1L, GPX8, GSTA4, GTF2F2, GTF3C3, H1-2, H2AC19, H2BC12, HCP5, HDDC2, HDHD2, HIBADH, HIGD1A, HLA-DMB, HMGCS1, HSD17B2, HSPB7,
ID2, ID4, IER3IP1, IFI30, IFI44, IFI44L, IFT74, IL11, INPP4B, INSIG1, IRS1, ITGB3BP, KAT2B, KCNJ2, KCNQ1OT1, KCTD12, KCTD3, KLF9, KLHDC2, KLHL9, KRCC1, KYNU, LANCL1, LDB2, LDHB,
LMBR1, LPIN1, LUM, LYPLAL1, LYRM1, LYRM2, MACROH2A2, MAFB, MAP1A, MAP3K8, MAPRE1, MARCHF7, MCEE, MCTS1, MFSD1, MICU2, MINDY3, MINPP1, MIOS, MIR100HG, MIR2116, MIR302C, MIR639, MIX23, MLF1,
MLLT11, MMADHC, MMD, MPPE1, MRPL1, MRPL13, MRPL19, MRPL3, MRPL47, MRPL50, MTX2, MUSTN1, NACA4P, NDFIP2, NDUFA12, NDUFA5, NDUFAF1, NDUFAF4, NDUFB5, NGLY1, NID2, NIPSNAP2, NMD3, NME7, NOC3L,
NOL11, NPM1, NR4A2, NSA2, NUCKS1, OARD1, OGT, OLAH, ORC2, OXR1, PAPPA, PAWR, PCMTD2, PDHB, PDHX, PDK4, PEX7, PHLDA1, PHTF1, PJA2, POLB, POLR3GL, PP14571, PPP2R3C, PRDX3,
PRKAR1A, PRMT3, PRRC1, PRSS23, PSMA2, PSMA3, PSMA4, PSMC1, PSMC2, PSMC6, PTGES, PTGS2, PTP4A1, PTS, RABGGTB, RAP2A, RASD1, RASD2, RB1-DT, RBM34, RBM45, RDH11, RDH14, RGL1, RGS4,
RIDA, RNF150, RNF40, RPF1, RPF2, RPL7, RTCA, RTRAF, RWDD4, SAA2, SBDS, SCARNA13, SCD, SCG5, SCOC, SDHAP2, SDHD, SDSL, SEC23A, SEPHS2, SERPINB2, SF3B6, SH2B3, SLC11A2, SLC16A4,
SLC35B3, SLC38A6, SLC44A1, SMAD6, SMIM14, SNORA79, SNORD58B, SNX2, SNX4, SPPL2A, SPRED1, SPTSSA, SRGN, SRP9, SRPX2, SSR1, STAT1, STC1, SUB1, SUCLA2, SUCLG2, SUMO1P3, SYT11, TATDN1, TATDN3,
TCEAL8, TCEAL9, TENM3, TENT5A, TFPI2, TFRC, THBS2, THOC7, TMED7, TMEM100, TMEM119, TMEM126B, TMEM158, TMEM167A, TMEM245, TMEM263, TMEM41B, TMT1A, TNFAIP6, TOMM20, TRAK2, TRAM1, TUBA4A, TWIST1, TXNDC9,
UAP1, UBA3, UBE2N, UCHL3, UGP2, UQCRBP1, URB1, UTP3, VAMP7, VBP1, VMA21, VPS35, VWC2, WASHC3, WNT5A, YIPF5, YIPF6, YPEL5, ZBED5, ZHX3, ZMAT2, ZMPSTE24, ZNF7, ZNF83, ZW10

Set: RNF40 KD human GSE38173 sample 1385
Study: GSE38173
